Gene set: Non-syndromic cleft lip and palate DOID-9296 human GSE42589 sample 618
Species: Homo sapiens
Database: Enrichr library Disease Perturbations from GEO
Study: GSE42589
Set type: genes differentially expressed in disease samples or models against controls
Resource: http://www.ncbi.nlm.nih.gov/geo/

Up-regulated or higher (174):
PDGFRA, HGF, ANO1, SLC16A12, GALNT5, MUC15, SYNPO, SERPINB9, HSPA2, BDKRB2, NID2, PPME1, ADM, USP9Y, VSIR, PTGIS, KRTAP10-4, HACD4, ZFY, KCTD20, CYP1B1, CTSC, BDKRB1, GLRX5, PLAC8,
ZNF595, SMAD3, OLFML3, PSMB9, DLX5, GPRC5B, NR4A3, MSTN, TOB2, EIF1AY, SLC38A4, TUBA4A, NLGN4Y, PDCD4, MID1, UIMC1, PLPPR4, GPX3, TPD52L1, LMO7, GCNT4, CKB, CYB561A3, PLAAT3, MRPS6,
PDE5A, UBA7, TMTC1, APH1B, RHOBTB3, ADRA1B, DDX3Y, GPRC5A, CAMK2D, CD99, CCL2, DMPK, GAGE12C, MIRLET7D, NLGN1, PTGER2, ALDH3B1, IGFBP4, MATN2, DAAM2, GYS1, NMT2, UTY, CNN2, GREM2,
MGARP, BEX3, SGCD, POLR2L, SLC40A1, TRHDE, LYPD6B, FAXDC2, CD24, PSG1, CLDN11, NDRG1, OLR1, PNRC1, USP17L6P, MXRA5, SPANXA2-OT1, RPS4Y1, TGFB2, RASGRP3, NPR3, BHLHE41, GSTM5, MYH10, TXNRD1,
SLC5A3, CPA4, MORN2, LRP5, ITGA8, PCDH18, GXYLT2, OLFML1, SEPT5-GP1BB, B3GALT2, SFRP4, SNTB1, TBCK, MRGPRF, TMEM35A, SDC4, LPAR1, PDE7B, EPAS1, LOC100506990, CLIP3, SNORD115-22, PPFIBP2, CUTA, OLFML2B,
KCND3, DHRS3, IFITM2, AVPI1, TCF21, EDNRB, ENDOD1, BCKDHB, CEMIP, CITED2, FAT4, TCTA, PCOLCE, ERVH-4, DEPP1, FAM43A, GRPR, HSPB6, BAALC, SYNPO2, AK3, PTX3, MYPN, KIT, TWSG1,
ZNF804A, EFEMP1, LMO7DN, NFASC, SORT1, TOX, SLC2A12, GYG2, BAMBI, ICAM1, TNFRSF19, SERINC2, SLC6A6, CA12, PPP1R3C, DENND3, KRTAP1-1, MAB21L1, TXLNGY, UCP2, FAM20C, CLSTN2, SYTL2, KDM5D

Down-regulated or lower (426):
H2BC11, ZNF90, SYCP2, BCL11A, PMAIP1, RNF168, UTP11, WDHD1, ADGRL4, INA, CACHD1, HSPA13, MND1, ALX1, MMP1, RNU4-1, CEP57L1, PARPBP, CALM2, XRCC4, ANP32A, MIR711, SLC14A1, MMADHC, ZNF749,
MTFR2, H2BC10, BRCA1, NET1, ZNF146, MIS18BP1, MCM8, H2BC3, SNORD116-14, GZMK, ABHD5, DCLRE1B, TIPIN, NMI, POLA1, N4BP2, PMEPA1, MMS22L, H3C11, RNF152, ZNF675, PCOLCE2, DNA2, TCF4, DGKI,
OSBPL11, SASS6, CENPI, SPDL1, MCM6, SNORD45A, SLC19A2, DLEU2, SAMD9, H2AC6, POLR3F, MED21, SNORA22, SPON2, COPS2, C18orf54, ZNF876P, RPSAP52, RNU4-2, H2AC4, H2AC14, NETO2, CDH2, KIF20B, FASTKD3,
ITGA2, H3C12, SYNE1, E2F7, ZNF845, SERPINE2, ERCC6L, FIGNL1, TSPAN13, SNORD116-15, ATP5MK, DTL, SNORD50A, TAF13, CDH6, FANCM, STEAP1B, H4C14, HOMER2, SCARNA13, MIS12, H2AC20, SNORA68, DCK, H3C2,
SNORD116-19, PGM2L1, RBM24, CAB39L, SRPRB, RGS4, RAD54B, MARCHF3, LARP7, FANCL, TEK, MGP, H2BC7, H1-2, SYTL3, GCLC, RNU5A-1, SNORA49, EXOSC8, MGME1, SNORD35A, NIBAN1, ZW10, CEP170P1, H3C8,
H2AC15, HTR1F, MTERF3, H2AC16, KCNQ5, SNORD60, ATP10A, AVEN, ORC6, SCARNA9L, H2AC12, BRIP1, SNORD50B, CCNE2, CCDC3, ZNF443, ABI3BP, SNORD25, NPTX1, CYP2R1, PRIM1, NANS, NDUFAF1, ADGRF5, SNORD41,
NUAK1, RNFT1, IGFBP5, EFNB2, FERRY3, GABBR2, CKAP2L, TEX30, HAUS2, PTCH2, PLPP4, GTF2E1, RPS10, PIBF1, DSN1, GCSH, ZNF93, RBIS, SNORD116-9, TSPAN12, CLSPN, SNX16, MPHOSPH10, LARGE1, ZNF185,
RNU5E-1, SULT1B1, SNORD116-5, IL6, LINC00312, POLD3, SRPX2, SNORD3D, EXO1, C5orf34, MMP3, H4C4, SLC41A2, RNU1-28P, SNORD57, H4C8, STEAP1, TBC1D2B, FCRLA, SNORD1C, CASP3, XYLT1, MEDAG, RFC3, POSTN,
SNORD116-1, RPL26, H4C12, CASP6, NAGK, IL1B, MMP16, ASNS, ING2, CDC25A, ETV5, CISD1, CD274, CDCA7L, EPGN, PLAU, PCDH10, NFIB, VRK1, CCDC15, SIPA1L3, SNORD77, RTTN, PLEK2, PLXNA2,
H4C13, GRAMD2B, SYT16, LMO4, CDC7, ST7-OT3, CHST11, SERPINA9, MICAL2, RUMY1, ZBTB35, CADPS, MIR221, ATAD5, PODXL, TMEM154, SNORD28, DNTTIP2, RNU1-3, FEN1, CASP8AP2, SKIL, TENT4B, LSM5, CENPU,
GSTCD, SLC7A5, ESM1, CHAC1, POT1, H2AC13, TICRR, CDC6, IVNS1ABP, ZNF826P, SLC46A3, CHORDC1, RAD51AP1, CDC45, KDM7A, TIFA, SNORD58A, CCDC138, FANCB, SNORD29, CENPH, MSL3B, ADAM19, FAR2, SEMA7A,
SNORA73A, POLE2, H2BC9, NOX4, IQCB1, ELK3, KTN1, HSPH1, SNORD114-2, RHBDL2, XRCC2, RPPH1, SNORD73A, SNORD14E, AMIGO2, TAF4B, GPAM, MEIS1, MIR31HG, H2AC7, H2BC13, H2BC4, MTHFD2, CALB2, MRPS18C,
RIOK2, RBBP8, MSH2, TFRC, MIR29A, MCM10, PARP2, SNORD116-21, OSBPL6, SCARNA9, OSGEPL1, RNU2-1, PNP, LIN9, SNORD13, ENPEP, FAM111B, TTK, HAUS6, TES, PRRX1, JPX, DKK1, CMSS1, CAVIN4,
FIRRM, H1-4, ORC1, UBASH3B, H4C15, ANGPTL4, FMOD, JADE3, CHMP5, SCOC, NDC80, FBXO5, CEP15, VBP1, SNORD13P3, DNAJB9, VCAN, RFC4, H2AC17, PAK1IP1, NEK10, H2AC21, SEMA3C, HAPLN1, P4HA3,
H4C2, GNL3, SEC61G, RPS21, PSAT1, PLA2G4A, MCM3, SNORD113-4, MASTL, ZNF823, HLA-DPA1, CEP170, KRT34, SAT1, DDIAS, HELLS, EYA4, SPOCK1, ZNF566, ANKRD1, MELK, SNORD116-20, CEP128, TXNDC9, PSMA2,
PRDM1, QPCT, DACT1, DSP, MLKL, CENPQ, DSCC1, CENPK, C3orf52, TFAP2A, VEPH1, ATAD2, GRB10, UBR7, ADAM12, HOMER1, SNORA21, PTGS2, SNORD68, H4C3, NTM, RAD51, RNU4ATAC, ZGRF1, SCARNA10,
LINC01128, TNFAIP6, STIL, LAMC2, SNORD114-3, SNORD14C, FBXO32, KIAA1549L, OPCML, SCG5, GINS1, NSMCE2, FABP5P3, BLM, LSM3, PRIM2, TPD52, WDR76, POLA2, MTBP, PCNA, SNORA24, SNORD116-24, H1-5, HAUS1,
FLT1
